# CPC001 HCC515 24H-u 18666a-10.0

Organism: Homo sapiens
Source: Enrichr library LINCS L1000 Chem Pert
Set type: genes differentially expressed after treatment with a drug or compound
Resource: https://clue.io/

Up-regulated or higher (93):
CFAP45, ETV2, ATP2B1, ZWILCH, CLCN7, GMNN, ITGA4, DLGAP1, INTS9, CACNA1D, INO80B, HTR5A, CACYBP, DBI, CCND2, PPP1R14B, ZNHIT6, ARHGEF18, C6orf47, GNB5, CDC40, ALG12, PSG3, HAVCR1, CLPX,
SERPINA6, ZNF79, PDLIM4, JPT2, NAXD, MARS1, IGF1R, NRTN, SPP1, ZNHIT2, GHR, EYA2, CA12, DEFB1, BICD2, CHRDL1, CDH3, CCKBR, CRK, HUS1, OSBPL7, CDK2, EP400, KBTBD11, BATF,
ZNHIT3, DBP, CIZ1, COPS8, KCNS3, COPS7B, IDH3G, ITGA2, AKR1A1, EPPK1, PAGR1, CBFA2T2, IFNA14, LY75, DSG2, CPOX, C5, CAD, GFUS, PTGDR, ITGA10, CROCCP3, ZNF787, NPHP4, TAX1BP1,
DLGAP4, FGA, CHRND, NQO2, FRS2, COL1A1, KERA, IL6ST, OAT, DNAJC9, CRISP3, CR2, ZNF783, CLTA, AP1S1, BZW1, GGA2, ARHGAP28

Down-regulated or lower (32):
NIPSNAP1, ZNF862, DHRS2, CIB2, AAK1, AP1M2, ABHD2, B4GALT7, CETN3, CREBZF, GLUL, CUL9, DNTTIP2, CELA2B, GP9, AHNAK, DPY19L2P2, KDELR2, COBLL1, DNAJC4, GOLGB1, NOP14-AS1, CLDN7, OXCT1, WDR26,
DNPH1, GAS2, ZNF821, CALM1, CACNA1I, DNAH17, DMAC2
